# TFDP1

Organism: Homo sapiens
Source: ChEA3 benchmark signatures
Content: genes that change after knockdown of a transcription factor in a lymphoblastoid line

Genes (600):
A2M, AARS2, ABCF1, ABHD6, ACAD8, ACAD9, ACBD3, ACKR3, ACOT4, ACOT7, ACTR2, ACYP1, ADAT3, ADCY7, ADO, AIP, AKAP5, AKAP8, AKR7A3, ALAD, ALCAM, AMD1, AMER1, AMMECR1, ANKRD29,
ANKRD33, ANLN, AP1B1, AP1S2, APOBEC3B, APOBEC3H, APPL2, ARK2C, ARK2N, ARL8B, ASB2, ASF1B, ATG2A, ATL3, ATP2C1, ATP5F1A, ATP6AP1, ATP6V1E2, B4GALT2, BECN1, BMF, BRWD3, BTBD6, BZW2, C1orf216,
C1QBP, C6orf132, C8orf82, C9orf40, CADM1, CAMK1, CARD9, CARHSP1, CBR4, CBS, CBX4, CCDC137, CCDC34, CCNA2, CCNB2, CCND1, CCNE1, CCNE2, CCNF, CCR9, CCSER2, CDC25B, CDC42EP4, CDC7, CDCA2,
CDCA3, CDCA4, CDH2, CDK1, CDK19, CDK4, CDK5RAP2, CDK6, CDKN2D, CDKN3, CENPF, CENPI, CENPK, CENPM, CENPT, CENPX, CEP128, CEP43, CEP55, CEP78, CERK, CFDP1, CHAF1B, CHEK1, CHPF,
CIAO3, CIAPIN1, CITED2, CKAP2L, CKAP5, CLC, CLCN3, CLN5, COQ5, COQ7, CORO2A, COX15, CPD, CREBZF, CSNK1E, CSNK1G2, CYB561D2, CYBRD1, CYC1, DCAF7, DCAKD, DCXR, DDIAS, DDIT4L, DEF8,
DEK, DHRS9, DLGAP5, DONSON, DPM2, DRAP1, DTYMK, DUSP6, DYNLL2, DYRK4, E2F7, E2F8, EDEM3, EIF3L, ELMOD2, EMC9, EMP3, ENO2, ENTPD1, EPM2AIP1, EPSTI1, ERLIN2, ERMP1, ETFB, ETFRF1,
EVL, EZH2, FABP4, FADS1, FAM111A, FAM117B, FAM120B, FAM167A, FAM174B, FAM81A, FANCG, FBXO33, FBXW7, FCMR, FGFR4, FGFRL1, FIBP, FLOT1, FNDC3A, FOXM1, FURIN, FUT4, FUT8, FXR1, G6PD,
GCC1, GCN1, GDF15, GHDC, GIMAP6, GLA, GMEB1, GNE, GNG5, GNPNAT1, GOLT1B, GOT1, GPATCH4, GPER1, GPR108, GPR18, GPRC5C, GPSM2, GRINA, GTF2E2, GTF3C2, GTPBP3, H1-0, H1-10, H1-2,
H2AC20, H2AC6, H2AX, H2AZ1, H2BC5, H4C8, HADH, HARS1, HERC4, HERC5, HES4, HGS, HJURP, HMG20A, HMGCL, HMGN2, HOXB2, HOXC6, HUWE1, ICE1, ICMT, ICOS, ID3, IDO2, IFFO1,
IFI44L, IFIT3, IL21R, IMPA2, INKA2, INO80D, IRAG2, IRF4, IRF8, IRX6, ISYNA1, ITM2C, IVNS1ABP, JADE3, JMJD8, KAT2B, KATNBL1, KATNIP, KBTBD8, KCTD1, KCTD6, KIF11, KIF2C, KIF4A, KLK1,
KXD1, KYAT1, LAMP2, LAMP5, LAPTM4A, LAT2, LCK, LCLAT1, LCMT1, LDC1P, LGALS14, LILRB2, LIMA1, LIN9, LINC00200, LINC00426, LMAN2, LMF2, LMNB2, LMTK3, LPCAT3, LRFN3, LRP10, LRRC26, LRRFIP2,
LTA, LTB, LY86, LY9, MAD2L2, MAN1A1, MANBAL, MAP7D2, MAPKAP1, MBIP, MCM6, MED15, MED4, MELK, METTL21A, METTL4, MFAP1, MFHAS1, MKI67, MMAB, MOB2, MORC2-AS1, MPC2, MPI, MRPL16,
MRPL17, MRPL2, MRPL37, MRPL51, MRPS2, MRPS27, MRPS5, MRPS6, MRRF, MRTFA, MT1F, MTA3, MTDH, MTMR2, MTTP, MUL1, MVB12A, MXD3, MYH10, NCAPG, NDC1, NDRG1, NDUFS5, NECAB3, NEDD9,
NFXL1, NHLRC3, NIF3L1, NKG7, NLK, NOD2, NOL6, NQO1, NR1D2, NRAS, NRSN2, NT5C2, NTPCR, NUDT2, NUDT22, NUSAP1, OAF, OSBPL7, PABIR2, PADI4, PANX1, PAPOLA, PAQR4, PARP12, PATL1,
PBK, PCCA, PCM1, PDE4B, PDIA4, PDXDC1, PEX13, PFKM, PHB2, PHF13, PIH1D1, PIK3CD, PLD1, PLOD2, PLP2, PLXNB2, PMM1, PNKD, PNKP, PNN, POC1B, POLDIP3, POLE4, POLR2H, POP1,
POU6F1, PPDPF, PPIL3, PPP3CC, PRC1, PRCP, PRDM1, PRKAG2, PRNP, PRPSAP1, PSMA3, PSMC4, PSRC1, PSTK, PTAFR, PTPN22, PTTG3P, PURB, PWP1, PWP2, PYCR1, QTMAN, RAB1A, RAB23, RAB30,
RAB3IP, RAB40C, RACGAP1, RAP1B, RAP2C, RARS2, RBBP8, RBM18, RBP5, RCC1, RDH11, REC8, RELB, RERE, REXO2, REXO5, RHNO1, RIMS2, RMI1, RNF10, RNF103, RNF138, RNF14, RNF145, RNF19B,
RNF38, RNF44, RP9, RPA3, RPIA, RPL7A, RPP38, RRP1B, RWDD2A, RXRB, S100A10, S100A6, SAC3D1, SAE1, SAMD9L, SARNP, SASH1, SCAMP2, SDAD1, SEC11A, SEC14L1, SERINC1, SERTAD2, SETDB2, SF1,
SH2D1A, SH3BP1, SH3GLB2, SHKBP1, SHTN1, SIGLEC10, SIN3B, SKA3, SLC12A9, SLC16A10, SLC20A1, SLC24A1, SLC25A46, SLC29A1, SLC35H1, SLC37A4, SLC45A3, SLC9A3-OT1, SMAD4, SMC2, SMC4, SMUG1, SNAPIN, SNORD13, SNX25,
SNX5, SOX9, SP2, SPAG6, SPATS2, SPRYD4, SRPRA, SRPRB, SSR3, STAM, STARD7, STAU2-AS1, STK38, STRADA, STRAP, SUCNR1, SUPT4H1, SUSD1, SUV39H2, SUZ12, SV2A, SVBP, TADA2A, TALDO1, TATDN3,
TBC1D10C, TBC1D13, TBC1D22A, TBC1D9, TBXAS1, TCTN3, TENT5A, TENT5C, TEX19, TEX30, TFDP1, TJP2, TKFC, TLE6, TLN1, TMEM106C, TMEM132A, TMEM205, TMEM237, TMEM60, TMOD1, TNF, TNFRSF17, TNFRSF21, TNFSF14,
TNIK, TNS3, TOGARAM1, TOP2A, TPX2, TRAM2, TRAPPC1, TRAPPC6B, TRIB1, TRIM8, TRMT5, TRPC4AP, TST, TTC3, TUBB2B, TULP4, TUSC2, TXNDC12, TXNDC5, TYMS, TYMSOS, UBA52, UBAC1, UBE2T, UBXN8,
UCHL5, USP1, USP22, USP39, USP7, VARS2, VCPKMT, VPS29, VPS36, VPS45, WBP4, WDSUB1, WWP1, XBP1, YPEL3, ZBTB17, ZBTB21, ZBTB22, ZBTB6, ZC3H12C, ZC3H3, ZCRB1, ZFYVE26, ZNF106, ZNF140,
ZNF2, ZNF215, ZNF232, ZNF256, ZNF264, ZNF384, ZNF394, ZNF407, ZNF426, ZNF436, ZNF45, ZNF484, ZNF512B, ZNF597, ZNF622, ZNF680, ZNF681, ZNF684, ZNF804A, ZNF805, ZNF91, ZNF93, ZNHIT6, ZWINT, ZYX
